Organism: Homo sapiens
Source: Harmonizome dataset NIBR DRUG-seq U2OS MoA Box Gene Expression Profiles
Set type: drug perturbation
Association: gene-drug perturbation associations by differential expression of gene following drug perturbation
Measurement: gene expression by RNA-seq

Increased expression (61):
RPL13A RPL19 RPL18 RPS18 IER3 RPL3 AKR1A1 RPLP1 RPL4 RHOG RPL18A PMEPA1 RPL27A STOML2 MRPL13 RPL31 RPL12 AIG1 MYEOV RPS5 COX4I1 RPL5 RPS19 KRTAP2-3 NBEAL1
S100A11 EIF4EBP1 EEF1A1 RPS17 FAHD2B PYCR1 NPC2 RPLP2 RPL10A RPL32 IGFBP7 TGM2 NOP56 RPL36 GRHPR C5orf46 RPL14 RPL26 RPL27 RACK1 DHRS3 RPSA RPL38 RPL17-C18orf32 INHBA
FES RPS24 FDXR C6orf15 RPL7A BOP1 KRT34 CSF2 NPRL2 SNRPC RPS15

Decreased expression (71):
- DHRS2 (dehydrogenase/reductase 2)
- RRM2 (ribonucleotide reductase regulatory subunit M2)
- CENPM (centromere protein M)
- FTL (ferritin light chain)
- CPA4 (carboxypeptidase A4)
- CLDN4 (claudin 4)
- TFDP1 (transcription factor Dp-1)
- CAVIN1 (caveolae associated protein 1)
- EDN2 (endothelin 2)
- PDXK (pyridoxal kinase)
- TBCD (tubulin folding cofactor D)
- FSCN1 (fascin actin-bundling protein 1)
- RNF187 (ring finger protein 187)
- STMN1 (stathmin 1)
- TK1 (thymidine kinase 1)
- OAZ1 (ornithine decarboxylase antizyme 1)
- RAB7B (RAB7B, member RAS oncogene family)
- CARHSP1 (calcium regulated heat stable protein 1)
- KLHL25 (kelch like family member 25)
- GSTM4 (glutathione S-transferase mu 4)
- HDAC5 (histone deacetylase 5)
- BIRC5 (baculoviral IAP repeat containing 5)
- HSD17B4 (hydroxysteroid 17-beta dehydrogenase 4)
- CKB (creatine kinase B)
- HDLBP (high density lipoprotein binding protein)
- APOBEC3B (apolipoprotein B mRNA editing enzyme catalytic subunit 3B)
- RNF5 (ring finger protein 5)
- DDX3X (DEAD-box helicase 3 X-linked)
- YWHAQ (tyrosine 3-monooxygenase/tryptophan 5-monooxygenase activation protein theta)
- RBM3 (RNA binding motif protein 3)
- AP1M2 (adaptor related protein complex 1 subunit mu 2)
- RIPOR2 (RHO family interacting cell polarization regulator 2)
- MAGED1 (MAGE family member D1)
- PHF19 (PHD finger protein 19)
- YPEL5 (yippee like 5)
- GSN (gelsolin)
- RASA4B (RAS p21 protein activator 4B)
- CD2BP2 (CD2 cytoplasmic tail binding protein 2)
- MAF1 (MAF1 negative regulator of RNA polymerase III)
- LMNA (lamin A/C)
- PNPLA2 (patatin like domain 2, triacylglycerol lipase)
- NANOS1 (nanos C2HC-type zinc finger 1)
- METTL22 (methyltransferase 22, Kin17 lysine)
- ALDH3B1 (aldehyde dehydrogenase 3 family member B1)
- SCN1B (sodium voltage-gated channel beta subunit 1)
- CKAP4 (cytoskeleton associated protein 4)
- CCNG2 (cyclin G2)
- PLAUR (plasminogen activator, urokinase receptor)
- KCNC4 (potassium voltage-gated channel subfamily C member 4)
- MAB21L4 (mab-21 like 4)
- SH3BGRL3 (SH3 domain binding glutamate rich protein like 3)
- TMEM132A (transmembrane protein 132A)
- EWSR1 (EWS RNA binding protein 1)
- CHST12 (carbohydrate sulfotransferase 12)
- ACADVL (acyl-CoA dehydrogenase very long chain)
- CRIP2 (cysteine rich protein 2)
- RNASEH2C (ribonuclease H2 subunit C)
- PLCXD1 (phosphatidylinositol specific phospholipase C X domain containing 1)
- IKBKB (inhibitor of nuclear factor kappa B kinase subunit beta)
- ITGA7 (integrin subunit alpha 7)
- SERPINH1 (serpin family H member 1)
- GPC1 (glypican 1)
- MEF2D (myocyte enhancer factor 2D)
- DPYSL5 (dihydropyrimidinase like 5)
- TROAP (trophinin associated protein)
- KREMEN2 (kringle containing transmembrane protein 2)
- DENR (density regulated re-initiation and release factor)
- GSE1 (Gse1 coiled-coil protein)
- BSDC1 (BSD domain containing 1)
- CENPN (centromere protein N)
- CLU (clusterin)

Set: BB-28-CT35_10uM
Dose=10uM, (1R)-9-[(3R,4R)-1,3-dimethylpiperidin-4-yl]-8-(2-fluoro-4-methoxyphenyl)-1-methyl-3,5-dihydro-1H-[1,2,4]triazino[3,4-c][1,4]benzoxazin-2-one, PKC theta inhibitor targeting PRKCQ (Novartis, 90220857)
Link: https://pubchem.ncbi.nlm.nih.gov/compound/90220857
